Organism: Homo sapiens
Source: Enrichr library LINCS L1000 Chem Pert
Set type: genes differentially expressed after treatment with a drug or compound
Resource: https://clue.io/

Up-regulated or higher (111):
ABCA5, ABCF2, ADRA2A, ADRB3, AGK, AKR1B1, ALDH6A1, ALDOB, ANXA11, ANXA2P1, AOX1, AQP1, ASIC2, ASMTL, ASPH, ASRGL1, ATP6V0C, BCLAF1, BCR, BIRC5, C1orf35, CANX, CAPN10, CDC42EP1, CDHR1,
CHD8, CHRNA4, CLN5, COQ8A, CREB1, CRLF2, CROCC, CTBP2, CTRB2, CYP2W1, CYP51A1, DCAF10, DPH2, DPM2, DRAM1, ERG, ERLIN1, EZH2, FAM234B, FEZ2, FOXF1, GDI2, GLP2R, GOSR1, GRID2,
GYS1, HADHA, HAGH, HCG4B, HDGFL3, HGD, HTR5A, ITGB3, ITGB4, LAMA2, LAP3, MBNL1, MLNR, MTCL1, MVB12B, NR0B1, NR0B2, NR4A2, OR2W1, OTOF, PIGB, PLXDC1, PLXNA1, PMAIP1, POLE2,
POP4, PPP6R1, PTK2B, PTMA, QTGAL, RARB, RBM15B, RBMS1, RFPL2, RFX1, RRP8, SLC27A3, SLC30A10, SLC5A6, SMC1A, SMNDC1, SNCA, SOD2, SOX11, SPINK2, SQLE, SRC, ST3GAL6, SYNGR3, THAP11,
TIMM44, TMCC1, TNFAIP8, TNFRSF25, TNPO2, TSKU, UBAP2L, UBE2C, UBQLN2, URI1, UTP14A

Down-regulated or lower (49):
ABCE1 ACO2 ACOT7 ACSL5 ADGRB3 AGGF1 AHSA1 AJAP1 AKR7A2 ARTN ATG12 BBIP1 BCAT2 BID BNIP3L CALCRL CALM3 CASP7 CCNC CDC25A CENPC CHST5 CIAO3 COPB2 CPNE6
CRYBB1 DCAF13 DHRS2 DOCK6 EGFR ERBB2 FBXL12 FDPS FN1 GFPT1 GNAI3 GNAS GPD2 HTRA1 IFT81 ITGA2 LSR NTRK2 PEX11A PMM2 SLC4A5 SNHG20 TEDC2 TJP1

Gene set: CPC015 NPC 24H-chlormadinone acetate-10.0
